# GSE139987 1 V 2 ROSIGLITAZONE MOUSE

Organism: Mus musculus
Source: Enrichr library RummaGEO DrugPerturbations 2025
Set type: genes differentially expressed after treatment with a drug or compound
Resource: https://rummageo.com/

Up-regulated or higher (561):
Aoc2, Slc25a4, Nbea, Kynu, Abca7, Rpusd2, Cnksr3, Shroom2, Ncoa4, Grhl2, Extl1, Endod1, Sfswap, Mast3, Sulf2, Kifap3, Serpinb12, Fkbp5, Cwh43, Lamc2, P4htm, Atp6v0a4, Abca13, Kcnk18, Asb11,
Cyb5rl, Samd5, Klf13, Prkag3, Mims2, Slc8a1, Oat, Inf2, Top3b, Wnk4, Acsf2, Tceal8, Neil1, Slc12a8, Fus, Ghsr, Cnksr1, Slc27a1, Togaram2, Heph, Sack1g, Spag1, Lama5, Rmi2, Cited4,
Bcl9l, Itga3, Akap1, Scnn1g, Nectin1, Piezo1, Mrgpre, Mb21d2, Nphp4, Usp54, Acss1, Cpeb3, Pkm, Asrgl1, Sik3, Hmx2, Pfkm, Mfsd12, Slc25a27, Magi2, Fgg, Mbd1, Fam222a, Gpr85, Peli2,
Sptb, Atp2b4, Apba2, Mgst1, Cdkn1a, Ndrg1, Srsf11, Herpud1, Cldn24, Entpd1, Uvssa, Epb41l1, Sbno2, Cemip, Nr6a1, Kcnj10, Fry, Anxa6, Asb15, Bhmt, Arhgef9, Fbxl12, Epb41l3, Slc9a4, Acvr1b,
Dab2ip, Slc7a5, Tnfsf12, Map2k1, Epb41, Rassf2, Krabd3, Camta1, Asic5, Slco4a1, Cul7, Srcin1, Lims2, Mab21l3, Areg, Shld3, Chrdl2, Fitm2, Trmt9b, Adra2b, Ackr5, Ip6k1, Per2, TP53TG5, Slc25a22,
Neurl1a, Zc3h12a, Capn5, Gys1, Dtnbp1, Spock2, Scnn1a, Col13a1, Dync1i2, Atp1a1, Cntfr, Klhl29, Sik1, Slc2a9, Fibin, Sbsn, Glud1, Ppara, Tmem63a, Adra1d, Kcnq1, Rab30, Smim33, Gls, Ttpa,
Sesn2, Aqp6, Gpat3, Slc44a3, Gja10, Rab27a, Ripk4, Kcp, Nr1i2, Slc19a1, Sema3e, Abhd6, Sec14l1, Klhdc8b, Usp2, Mnt, Rhpn2, Pcsk4, Ddhd2, Cry2, Rasl10b, SPATA31F1, Vsig10l, Trpv5, Syngr1,
Dusp18, Lrch4, Ccbe1, Cdc42ep1, Mgll, Tns2, Osbpl5, Trak1, Ipo8, Lingo4, Myo19, Igf2bp2, Vps37c, Lipe, Lonrf3, Xtbd1, Slc25a25, Ahdc1, Slc2a4, Usp6nl, Shmt1, Zer1, Kcne1, Mpzl2, Mef2d,
Utp20, Adamtsl3, Ewsr1, Pogk, Hnrnpll, Fbxl18, Pcyt1a, Apob, Plekhh3, Ly6k, Card10, Shisa7, Phf12, Adgrl1, Eml4, Katnal2, Gldc, Bag4, Dazap1, Rimkla, Got2, Tmem132a, Sctr, Maco1, Cry1,
ZNF648, Zfand4, Hebp1, Rorc, Ap1m2, Exph5, Wdr72, Smtn, Syt6, Pdk1, Tmem201, Osbpl7, Abcc1, Erf, Sh3bp4, Gcnt4, Ltc4s, Eda2r, Cracd, Muc17, Efcab10, Il33, Dhrs7, Foxo3, Plekha5,
Map3k6, Ano9, Hhipl2, Zfp579, Inpp5a, Map3k9, Kdm4b, Rhcg, Hif3a, Tsc22d4, Pklr, Klhl3, Iqcn, Mlxip, Flvcr1, Cdk18, Pkdrej, Cadps2, Xkrx, Rbpms, Endou, Slc44a2, Clu, Ttc39b, Plaat1,
Rspo2, Scg5, Ttn, Thbs1, Gpt, Ankrd28, Noct, Arhgef37, Pck1, Klhdc9, Arhgef17, Slc6a8, Prkd1, Tmem117, Slc5a12, Ptgs1, Fbxo44, Slc10a6, Bcar3, Aph1b, Slc43a2, Cfap69, Ak8, Nfe2l1, Epn3,
Snta1, Folh1, Sv2a, Hk1, Insrr, Maob, Osbp, Brwd1, Lbh, Enho, Samd14, Hipk1, Plekhg5, Mgat4a, Per1, Pcsk1, Phactr1, Tfcp2l1, Tob2, Tacc1, Sec61a2, Large2, Lamc1, Epha2, Zswim8,
Wnk1, Pip5k1c, Gpatch8, Dusp1, Scnn1b, Hes7, Nt5dc3, Aopep, Depdc5, Zbtb16, Kif2a, Ggh, Hlf, Adcy6, Mitf, Tdg, Rilp, Slc26a4, Sdk1, Hacl1, Hsd11b2, Cdk9, Zbtb21, Greb1, Sbf1,
Slc4a8, Atp6v0d2, Tmtc1, Spp1, Camk2a, Myof, Stim1, Rptn, Slc23a2, Mertk, Slc4a1, Pon1, Tmem52b, Abcb1b, Slc5a11, Foxi1, Col8a1, Dll3, Hook1, Emx1, Crybg2, Myo5c, Vamp2, Ltbp3, Rxra,
Ucp2, ZNF782, Pde4d, Mymx, Arl4d, Dennd2b, Inpp5b, Ctxnd1, S100g, Thrsp, Abhd15, Grhl1, Nckap5, Atp2a1, Mfsd2b, Nuak2, Cspg5, Tmem65, Llgl2, Clcn6, Bcat2, Plppr1, Wsb1, Zfp629, Usp49,
Tada2b, Mycbpap, Srgap3, Tspan2, CKMT1B, Trpm6, Gsto1, Aldh3b1, Atp4a, Hoxa1, Sprtn, Sbk3, Litaf, Rhbg, Qsox1, Wfdc2, Tubgcp6, Npy, Eif2ak4, Npnt, Ankrd39, Lgals4, Hmgcs2, Npl, Tanc1,
Glul, Rap2a, Zfr2, L1cam, Tspan7, Pdxk, Nfe2l2, F2rl2, Svopl, Wdr91, Gns, Pfkl, Mecp2, G6pc1, Btg3, Acacb, Paqr3, Foxo1, ZNF169, Xrcc3, Sipa1l2, Net1, Dclre1b, Hrnr, Mical2,
Krt80, Pgcka1, Slc12a3, Ric1, Gpr157, Engase, Usp13, Bmp4, Hsd3b1, Elac1, Vangl2, Bcap29, Rps6ka1, Gpr68, Arg2, Ppp1r14a, Ccdc9b, Rassf8, Wdhd1, Calb1, Klhl12, Zdhhc1, Nol3, Ankrd13d, Galntl5,
Ftcd, Rbm20, Rev1, Isyna1, Slc41a3, Slc25a20, Irs1, Nos1, Pacsin2, Pigm, Tmem213, Slain2, Tmem171, Tamm41, Brpf1, Casz1, Rusf1, Slc29a1, Wnt10a, Sgk1, Esrrb, Rgl3, Arhgef3, Lyrm9, Etnk1,
Cdc73, Adarb1, Gpx3, Selenow, Gprasp3, Lpar3, Alad, Lemd3, Shf, Rufy4, Il10, Ano3, Zc2hc1c, Ell2, Slc4a9, Spon1, Abca5, Rusc2, Fanca, Ankrd9, Sema3b, Cyp2u1, Frmd4b, Cdkn1c, Gc,
Samd7, Sec16b, Tagln2, Hif1a, Ctif, C2cd4d, Itsn1, Adgrg1, Lrfn3, Wfs1, Fgf2, Tmem200b, Slc45a3, Zfp467, Tchhl1, Ppp5c, Plpp7, Ankrd24, Ank2, Tcf23, Megf9, Myo1d, Cnnm4, Taf4b, Slc39a6,
Cadm4, Adrb1, Man2a1, Bag2, Luc7l2, Gadd45b, Pgam2, Eva1c, Fam89a, Cpn1, Arhgef26

Down-regulated or lower (982):
A1cf, Abcb7, Abcc9, Abcd2, Abce1, Abcg2, Abhd2, Abhd3, Abi3bp, Acat1, Acbd5, Ace, Acot12, Acp5, Acsm1, Acsm3, Actr2, Acy3, Adam10, Adam17, Adam9, Adgrg4, Adgrl2, ADH1C, Adhfe1,
Aff4, Aftph, Agps, Ahsa1, Akr1d1, Akr1e1, Aldh8a1, Amacr, Angpt1, Angpt2, Ankib1, Ankrd13c, Ap1g1, Ap3m1, Ap3s1, Apbb1ip, Apbb2, Apln, Aplnr, Appbp2, Appl1, Aqp4, Aqp7, Arcn1, Arf4,
Arfgef1, Arfip1, Arhgap12, Arhgap18, Arhgap24, Arhgap42, Arhgap45, Arl5a, Arl6ip1, Arl8b, Armc1, Arpc2, Arpp19, Asah1, Asah2, Asxl3, Atf2, Atg14, Atg3, Atl3, Atp11a, Atp13a3, Atp8b4, Atrnl1, Atxn3,
Azgp1, B3galt5, Banf1, Bbs7, Bbx, Bcas1, Bcat1, Bccip, Bcl6b, Bco2, Bcs1l, Bdh1, Bdnf, Bdp1, Bfar, Bicdl1, Bltp1, Bpnt2, Braf, Bub3, Bzw1, C1galt1, C1galt1c1, C1qtnf3, C1rl,
C8a, C8g, Ca4, Ca5a, Cacna1c, Cacul1, Cadm1, Calcrl, Camsap2, Canx, Caprin1, Capza1, Capza2, Ca3, Casp8, Cbs, Ccdc122, Ccdc170, Ccdc47, Ccdc50, Ccdc6, Ccdc90b, Ccdc91, Cckar, Ccl2,
Ccnd2, Ccpg1, Ccser1, Ccser2, Cct3, Cct8, Cd164, Cd55, Cd72, Cdadc1, Cdc42, Cdc5l, Cdh13, Cdk6, Cdk7, Cep192, Cep97, Cers6, Cetn2, Cetn3, Cfdp1, Cftr, Cgnl1, Chac2, Chpt1,
Chrdl1, Chrm3, Chst7, Chtf8, Ciao2a, Cks2, Cldn10, Clic5, Clint1, Clybl, Cmas, Cndp2, Cnot11, Coasy, Cog4, Col15a1, Col19a1, Col5a1, Col6a6, Copb2, Coprs, Cops4, Cox15, Cox16, Cpe,
Cpne3, Cpox, Cpq, Cradd, Creb3l1, Crkl, Crot, Csad, Cse1l, Csf1r, Csnk1g3, Csnk2a1, Csrp2, Ctbs, Ctdspl, Ctr9, Cttn, Cyb5a, Cyb5d2, Cyb5r3, Cyp2e1, Cyp4b1, Cyp51, Cyp7b1, Cysltr2,
Cyth4, Dars1, Dbi, Dcaf1, Dcdc2a, Dcp2, Dctn5, Dcun1d2, Ddah1, Ddi2, Degs1, Degs2, Dennd6a, Depdc1b, Derl2, Dhdh, Dhx29, Diaph2, Dmxl1, Dnaja1, Dnajc1, Dnajc2, Dnajc22, Dnajc3, Dock4,
Dpp7, Dpp8, Dr1, Dram1, Dusp22, Dynlt3, Ebag9, Ecscr, Ect2, Edem1, Edem2, Edem3, Edil3, Eef1akmt1, Eef1e1, Eeig2, Efr3b, Ehhadh, Eif1ax, EIF2S3, Eif3a, Eif3e, Eif4g2, Eif5b, Eloc,
Elovl5, Emc7, Emcn, Enox2, Entpd5, Eogt, Eprs1, Erc2, Ercc3, Eri2, Erich4, Erich6b, Erlec1, Erlin1, Erlin2, Ero1b, Erp44, Esm1, Etf1, Etfdh, Etv1, Evc, Exoc3, Exoc6, Fads2,
Fads3, Fah, Fam151a, Fam50a, Fam53c, Fam8a1, Far1, Farsb, Fbln7, Fbxo36, Fgd4, Fgf1, Fkbp4, Fkbp9, Fmo5, Fnbp1, Fndc3a, Folr1, Fpgt, Frzb, Fsaf1, Fuca2, Fundc1, Fut9, G3bp1,
Gabpa, Galc, Galns, Galnt1, Galnt7, Gas2, Gatb, Gba1, Gcc2, Gclm, Gcnt1, Gdi2, Gfm2, Gfpt1, Gfra1, Ggact, Ggct, Ghrl, Gimap4, Gjb2, Glb1, Glmp, Cycs, Gmfb, Gmpr,
Gmps, Gnai3, Gng10, Gng12, Gng2, Gng5, Gnpda1, Golm2, Golph3, Gpbp1, Gpd2, Gphn, Gpihbp1, Gpr137b, Grap2, Gsap, Gsdme, Gskip, Gspt1, Gss, H2az1, Hacd2, Harbi1, Hars2, Hax1,
Hdlbp, Herc3, Herc4, Hexb, Heyl, Hibadh, Hltf, Hmbs, Hmox2, Hnf4g, Hnrnpf, Hnrnpk, Hoxa10, Hpgd, Hs6st2, Hsd17b11, Hsd17b12, Hsp90ab1, Hspa4, Hspa8, Hspd1, Hsph1, Htatip2, Htra1, Hus1,
Hykk, Ica1, Icam2, Ide, Idh1, Idi1, Ido2, Ift25, Igf2bp1, Ik, Ikbkb, Il10rb, Il13ra1, Il22ra1, Il2rg, Il6st, Impa1, Inpp5f, Rif1, Ints4, Ints8, Ipo8, Ireb2, Itfg1, Itga1,
Itgam, Itgb1, Itgb6, Itpk1, Itsn2, Ivd, Jade3, Jak1, Josd1, Katna1, Kcnh1, Kcnj8, Kcnk2, Kcnma1, Kctd10, Kctd21, Kdsr, Khdrbs3, Mpp1, Kif5b, Klhl32, Klhl9, Kpna2, Kpna4, Kpna6,
Kti12, L2hgdh, Lactb, Lactb2, Lama4, Lamp2, Lap3, Larp1b, Larp4, Lbr, Ldb2, Ldhd, Dld, Lepr, Lin7c, Lman1, Lmbrd2, Lmo2, Lonp2, Lpar6, Lpcat3, Lpgat1, Lpl, Lrpap1, Lrrc55, Lrrc8b,
Lrrk2, Lsp1, Lypla1, Lysmd3, M6pr, Macrod2, Magt1, Malt1, Map3k15, Map3k4, Map4k4, Mapda, Mapk1, Mapk6, Marchf1, Marchf2, Marchf8, Mark3, Mat2b, Med14, Med21, Med28, Mef2c, Mep1a, Mep1b,
Mesd, Mfap3l, Mfsd6, Mga, Micu2, Mien1, Mindy2, Mlec, Mllt3, Mmp12, Mme, Mmp13, Mmrn2, Mmut, Mob3b, Mob4, Mogat1, Mgat2, Mpdz, Mpped2, Mpv17l, Mre11a, Mro, Mrpl15, Mrpl49, Mrpl50,
Mrpl57, Mrps33, Mrrf, Msantd4, Msn, Psap, Mtch2, Mtres1, Mtrex, Mtss2, Mtx2, Mycbp, Mylk3, Myo5a, Myom3, Nadk, Nagk, Nap1l1, Nap1l3, Napsa, Nars1, Nbr1, Nceh1, Nckap1, Drg1,
Ndrg2, Ndufaf1, Ndufaf4, Nectin3, Nek2, Nek4, Nek7, Nfu1, Nherf4, Nin, Nit1, Nlgn1, Nlrc4, Nolc1, Nono, Notum, Npepl1, Nploc4, Npm3, Npr3, Nr1d1, Nr3c1, Nr5a2, Nras, Nrdc,
Nrep, Hrg, Nrp2, Nrros, Nsa2, Nsdhl, Nsfl1c, Nsun2, Nt5dc1, Ntn1, Ntng1, Nudt12, Nup54, Nwd2, Nxpe3, Orc3, Ormdl2, Osbpl3, Osbpl5, Osbpl8, Ost4, Ostn, Ovca2, Oxct1, P4ha1,
P4hb, Pacrg, Pak1ip1, Pals1, Pals2, Pank1, Papola, Parp8, Pcca, Pcdh7, Pcnp, Pdcd1lg2, Pde6a, Pdgfd, Pdia4, Pdk3, Pdzk1, Pdzrn3, Pecr, Perp, Pes1, Pex5l, Pgam5, Ggt1, Pgm3,
Phkb, Phldb2, Phlpp2, Pi4ka, Pias4, Pierce2, Pigk, Pign, Pigq, Pigx, Pilra, Pisd, Pkn1, Plaa, Plau, Plod2, Plxna4, Plxnd1, Pm20d1, Pmpcb, Pno1, Polh, Polr2d, Polr2k, Pop1,
Ppfibp1, Ppic, Ppih, Ppp1r21, Ppp6c, Ppt1, Pqbp1, Prdm1, Prex2, Prkcb, Prkd2, Prkd3, Prkdc, Proc, Proz, Prr14l, Prxl2c, Psen1, Psma3, Psma4, Psma5, Psmc2, Psmc4, Psmc6, Psmd1,
Psmd10, Psmd12, Psmd2, Psme4, Ptchd1, Ptgr2, Ptp4a2, Ptpn13, Ptpra, Ptprc, Pum2, Pus3, Pxdn, Rab11fip3, Rab18, Rab1a, Rab32, Rab38, Rad23b, Raf1, Rai14, Rala, Ralgps2, Ramac, Ranbp2,
Rap1a, Rars1, Rars2, Rasgrp3, Rbbp4, Rbis, Rbms1, Rbsn, Rdh10, Rdx, Recql, Reep5, Reps2, Rer1, Rexo2, Rfc2, Rffl, Rftn2, Rfwd3, Rgl1, Rgs10, Rhoa, Rlf, Rmnd1, Rnaseh2c,
Rnf11, Rnf181, Robo4, Rpl36al, Rpn2, Rps6ka3, Rrm2b, Rsu1, Rtraf, Sacs, Samd8, Sap30, Sbno1, Scai, Cd36, Scrn3, Sdc2, Sdf2, Sdhaf3, Sec14l3, Sec23a, Secisbp2l, Seh1l, Sel1l3, Selenok,
Selenop, Selenot, Sell, Sema3c, Senp5, Serinc1, Serpinf2, Serpinh1, Sf3a3, Sft2d1, Sh3glb1, Shoc1, Shoc2, Shtn1, Sipa1, Skp1, Slc10a2, Slc10a5, Slc12a2, Slc16a12, Slc17a1, Slc17a3, Slc1a1, Slc1a4, Slc22a2,
Slc22a6, Slc22a7, Slc25a17, Slc25a21, Slc29a3, Slc30a6, Slc33a1, Slc35a3, Slc35a5, Slc39a10, Slc39a8, Slc39a9, Slc3a1, Slc46a3, SLC5A4, Slc6a15, Slc6a20b, Slc6a9, Slc7a13, Slc9a8, Slc9a9, Slc9d1, Slco4c1, Slitrk6, Sltm,
Smarca2, Smc1a, Smim15, Smim22, Smim8, Smlr1, Smpdl3a, Smurf2, Snap23, Snap29, Snap47, Snca, Snrpd1, Snrpn, Snx13, Snx2, Snx27, Snx31, Snx4, Snx6, Snx7, Snx9, Soat1, Sod1, Spag9,
Spats2l, Spice1, Spop, Sprn, Spsb2, Sptlc1, Sqstm1, Srp9, Srr, Ssr1, Ssr3, Ssx2ip, St6galnac3, St8sia1, St8sia4, St8sia6, Stam2, Stard3, Stat6, Stbd1, Steap3, Steep1, Stip1, Stk16, Rp2,
Stmn1, Strn3, Stt3a, Stx16, Sucnr1, Sugct, Sumo1, Swap70, Taco1, Taf1, Taf12, Taf6, Taok1, Tasor, Tasor2, Tbkbp1, Tc2n, Tcaim, Me1, Tcf20, Tcp1, Tent5a, Tespa1, Tgfb1, Tgfbr2,
Tgfbrap1, Thrb, Timp3, Tm9sf1, Tm9sf3, Tmc3, Tmed3, Tmem106b, Tmem126b, Tmem144, Tmem150a, Tmem169, Tmem178, Tmem204, Tmem229a, Tmem267, Tmem41b, Tmem62, Tmem64, Tmem9b, Tmigd1, Tmppe, Tmtc3, Tmtc4, Tnfaip8l1,
Tnks2, Tnpo1, Tnpo3, Tns3, Tomm34, Tomm70a, Tor1aip2, Lcp1, Tpk1, Tpmt, Tpp1, Tpp2, Tram2, Trappc4, Trdn, Treh, Trip12, Trmt10c, Tsga10, Tspan5, Ttbk2, Ttc8, Tusc2, Tut7, Txnl1,
Tyw3, Uap1, Uba5, Ube2j1, Ube2l3, Ube2v2, Ube3a, Ube4a, Ubfd1, Ubiad1, Ublcp1, Ubxn4, Uchl3, Ucn, Ufm1, Ugcg, Ugt3a1, Ugt8a, Uhmk1, Unkl, Upf2, Uprt, Uros, Usp15, Usp20,
Usp8, Usp9x, Utp11, Utp6, Vangl1, Vapa, Vcp, Vdac3, Veph1, Vill, Virma, Vldlr, Vma21, Vps26a, Vps29, Vps35, Vps4b, Vps50, Vps54, Vps8, Vstm2b, Vti1a, Vwa2, Washc4, Washc5,
Wdfy4, Wdr48, Wnt5a, Wwp1, Xpo4, Xpr1, Ybey, Ybx1, Yme1l1, Zbtb20, Zbtb24, Zbtb41, Zbtb44, Zc3h15, Zdhhc3, Zdhhc6, Zfp277, Zfp367, Zfp46, Zfp507, Zfp641, Zfp830, Zfpm2, Zfyve16, Zkscan1,
Zmpste24, Zmynd11, ZNF623, Znrf2, Zpld1

Study: GSE139987
